# PIAS1

Organism: Homo sapiens
Source: Harmonizome dataset CM4AI KOLF21J CRISPRi Gene Perturbation Atlas
Set type: gene perturbation
Association: gene-gene perturbation associations by differential expression of gene A following perturbation of gene B
Measurement: gene expression by RNA-seq

protein inhibitor of activated STAT, 1. This gene encodes a member of the mammalian PIAS [protein inhibitor of activated STAT-1 (signal transducer and activator of transcription-1)] family. This member contains a putative zinc-binding motif and a highly acidic region. It inhibits STAT1-mediated gene activation and the DNA binding activity, binds to Gu protein/RNA helicase II/DEAD box polypeptide 21, and interacts with androgen receptor (AR). It functions in testis as a nuclear receptor transcriptional coregulator and may have a role in AR initiation and maintenance of spermatogenesis. [provided by RefSeq, Jul 2008] (NCBI Entrez Gene Database, 8554)

Increased expression (200):
PCDHB12, VCX2, CLEC12A, HTR6, CEMP1, NR1H4, SLC5A8, CHRND, RSPH6A, TMEM176B, NYAP2, SIX1, PTPRH, REG4, PCDHA5, PCDHA2, OR2A1, RGS9BP, PVRIG, PKNOX1, TAS2R5, TXNDC8, HCRTR1, TRIM15, PCDH8,
TDRD9, F2, CX3CR1, MUC20, OR2G6, RASSF7, MRC1, HLA-DPA1, TAL2, SHCBP1L, CRB1, NDST4, EPPIN, TNNI1, SOX14, SSTR1, OR2B6, APLN, TMEM191B, ASGR2, PCDHB10, LOC124901449, ACER1, FRG2C, FOXN4,
PDC, KLB, PIRT, ASB9, ASB5, RDH8, MYH6, SOHLH1, SPMAP2L, LRRC8C-DT, NOTCH2NLB, NPIPA6, GLYATL1B, CCDC187, GIPC3, OTOF, OPRM1, WNT16, FCMR, XKR3, SLC12A3, OR2L2, KCNT1, RNF113B, NHLRC4,
OVOL3, CXCL16, UROC1, CHRD, C7orf57, SAA4, GCSAM, TAF1L, KL, MROH5, POU2F2, CNTN4, IL16, PRG4, IL1R1, CCDC17, CARD9, GLOD5, TIGD3, EMX2, SCT, AKNAD1, RSPH10B, MCCD1, MUC13,
VWA7, ISL1, BTNL8, EFCAB3, ACKR2, IHH, P2RX7, DCAF12L2, MAGEA2B, CCL27, CT55, RGS11, DNAH10, CST7, IL19, PCDH12, CSNK1A1L, HPGDS, LMX1A, PLA2G5, TTC24, TMEM255A, STRC, SLC36A2, GOLGA8R,
FOXS1, TSPAN19, CLUL1, HRCT1, KIAA1210, CHCHD10, GFRAL, HTR1B, CRHBP, NOBOX, BCL2L15, PFN2, EFCC1, CFI, CYP7A1, PTPN7, C10orf90, XPO4, PSMA8, AHSG, SMCO1, NFRKB, RASGRF1, SNAI3, LAMB3,
FAM161B, KRTAP5-9, TMEM132C, PRDM1, MAS1, STK38, C4BPA, ARGFX, KCNJ10, RNF222, LRRC74A, CHAD, LAMP3, CD8A, SNTN, CHRM4, ANKRD1, FCAR, DCSTAMP, FGF16, ALG1L2, PTPN2, GALR3, C1orf167, XKR9,
SPATS1, LARP4B, CYBA, PLEKHM1, YIPF4, CUX1, GTPBP8, IFT46, RGS20, ERBB4, NBEAL1, DHX29, SUV39H2, RTL8A, STEAP1B, GPRC5C, EIF3E, FDXR, CCDC68, WIPF1, SUGP1, ETV1, TP53RK, SORBS2, TSPAN3

Decreased expression (118):
MARCHF4, RAB26, PARP16, ACTR3, ATG4C, HBEGF, EFS, TSHR, CCR10, PIAS1, AGBL2, REEP4, FSCN3, COA5, PMFBP1, FAAP24, GRAMD2B, ACTL6B, BARX1, LENG9, SLC12A1, OSCP1, GSPT1, ACTRT3, GFRA2,
STAG3, EFHC1, RNF128, GFY, WDR91, LSMEM2, STT3B, ARG1, ZNF350, ZDHHC14, SPTSSA, CPNE3, CDH12, SSRP1, SIRAL2, MTMR14, CTSA, ZYX, PPFIBP2, ASPA, SHC2, SLC2A7, VWF, C1orf116, ATR,
KCNMB1, SCARA5, SLC35D3, SPACDR, FBXO15, DLK1, CITED1, SPEGNB, ADGRB2, ARHGEF38, AMBP, TNFRSF18, PCDHA1, ADGB, PTGER4, ABHD1, FAM216B, IL40, RNASEL, MYO16, HSPB9, SLCO2B1, AARD, CYP3A43, KIF26B,
PLEKHG5, AK6, NFKB2, RASSF9, ATP1A1, ARL3, ETFB, PYGO1, DSP, MACROD1, CKAP2, PHIP, PRH1, TFIP11, ZNF624, TP63, SIK3, ADAM23, CAMK4, H2BC12, BGLAP, ADIPOR2, CFAP96, POLM, GRID1,
BMP2, PHF19, SPDYE17, PLK2, VPS37A, PIGW, PDPK1, GATM, TRIM21, BEST2, PTCH1, PROKR2, POLR2J2, CUZD1, NICN1, ZBTB10, DROSHA, RO60
